Gene list: TNIP3
Species: Homo sapiens
Database: Harmonizome dataset LINCS L1000 CMAP CRISPR Knockout Consensus Signatures
Description: TNFAIP3 interacting protein 3.  (NCBI Entrez Gene Database, 79931)
Link: https://ncbi.nlm.nih.gov/gene/79931
Set type: gene perturbation
Association: gene-gene associations by differential expression of gene A following perturbation of gene B
Measurement: gene expression by L1000 assay

Increased expression (250):
MGP, MT1X, MT1G, CASP10, TFPI2, SFRP1, MT1H, MT1HL1, GAPDH, LCN2, ALDH1A3, CFI, ADD3, MT1F, IGFBP5, ABCA8, CNOT4, CAMK2N1, RARRES1, PRKAR2B, MT1E, PEG3, SRPX, RGS5, ALDH1A1,
DEFB1, TSPAN1, AKAP12, TMT1A, APOD, LMO2, ANXA1, CEACAM5, PROM1, CHRDL1, JPT1, DHRS9, CXCL14, MAL, MT2A, AK4, FCGBP, CXCL12, PLA2G2A, KCNJ16, TXNIP, GPRC5A, TFF1, CFD, AOX1,
OLFM4, PNMA8A, C7, ADH1B, MMD, PDCD4, C3, SLC39A8, SAT1, LAMB1, VIM, ADIRF, GNAS, HOXC6, GOLGA8H, NT5E, FHL1, PDZK1IP1, ITIH5, MAOA, UCHL1, RNASET2, SORBS1, CXCL8, ASS1,
SCPEP1, PLTP, RPS26, TMBIM1, CEACAM6, ELOVL2, ARID4A, TP53I3, TFPI, PRKACB, SYT1, HBB, ELK3, AOC1, IGF1, ST6GAL1, LEF1, MXRA5, GAP43, HSP90AA1, SERPINA5, SRPX2, MATN2, CARMIL1, ALDH9A1,
F2RL1, CTSC, KYNU, CDH3, GABRP, FRZB, MT1M, ACVR1B, CSGALNACT1, ISG20, RETREG1, ATP1A2, EFEMP1, SLC16A4, TSPAN8, DNAJB4, EDN3, DNAJC12, LGALS13, LY75, VCAN, DHRS3, CD93, THBS4, SLC6A14,
CLCA4, TSPAN13, CRYAB, STOM, S100A8, MYRIP, COL14A1, DUOX2, GABARAPL1, SEC62, G0S2, FEZ1, SYBU, AKAP7, CYRIA, SCNN1A, ABAT, ZMAT3, IFI27, PLAAT4, RAB29, MEN1, GOLM1, GSTM3, ADIPOQ,
ACTA2, PABPC3, NR2F2, MTUS1, STMN2, IL6ST, CES1, ARHGEF6, MFAP5, ERAP2, THSD7A, GALNT12, ABCB1, CST1, GTF2E1, TGFA, OLFML3, TPD52L1, SLC2A10, FABP1, PLIN3, PCDH9, DUSP4, CCNG1, STEAP1,
CNTN1, OPHN1, SMAGP, RPL36, CEP68, CRK, VLDLR, CTSS, TUBB2B, LGALS3, FAM222B, MUC4, TUBA1A, WFDC2, PCOLCE2, ZC3HAV1, H2AC6, ACACB, ATP1B3, PLIN2, SPARCL1, CXCL1, PHLDA1, PFKFB3, DIRAS3,
SORL1, CEACAM7, PTHLH, S100A11, NLGN4X, PLPBP, CRYZ, SALL1, ZFP36L2, BTG2, RBM47, MSX1, CDO1, CSPG5, PCSK5, LPAR6, PRRG1, IGFBP3, ARPC3, S100B, SPARC, MFAP4, CCL20, PLIN1, HSPD1,
SORD, CAV1, PRNP, P2RX5, GALNT6, CHSY1, NELL2, SNHG32, ANK2, MRPS16, VPREB1, BACH2, SMAD3, CYBA, VSNL1, GAS7, BDH2, PLN, TRIM22, TMX4, LEFTY1, GTF2H2B, RFX5, STK39, LRRFIP1

Decreased expression (248):
HPGD, RPS4Y1, CHI3L1, CPA3, MAP7, MICAL2, USP7, FGFR1, GJA1, NXN, TPSAB1, CALML5, PUF60, DSC1, DUSP2, PTP4A3, AKR7A2, YME1L1, CD40, DNAJA3, RAPSN, SOX9, FASN, EFNB2, TMEM259,
SHMT2, CGA, CXCL13, KRT17, ABCC4, PMP22, PLXND1, EXT1, NPR3, CHAC1, MRPS2, KDM5D, ARG1, S100A2, P3H2, RTN2, CXCL10, CD84, VCAM1, RGS1, MTCL1, RXRA, CXCL9, TMEM158, LRRC15,
SLC7A11, DHCR7, TNS3, YARS1, LCE2B, PFKL, AKR1B1, GRIA2, CST6, TNIK, PGC, STIP1, SFTPC, BCAT2, BTBD3, TGFBI, KRT16, ASNS, HP, GNA11, ZNF589, G6PD, IMPA2, KRT2, EREG,
CEBPG, ABCG1, AK1, LRP12, MLPH, SH3GLB2, ANAPC2, CELSR1, TYMP, PLCB3, MCM5, GBP1, ANKRD10, DSP, THOC6, MAP4K5, EIF3B, SCARA3, SRD5A1, STC2, IKBKE, MGRN1, APOBEC3B, CASP2, LORICRIN,
NELFB, FIS1, KRT1, HPCAL1, AKR7A3, KCTD5, DGKZ, FRY, UBE2M, PAEP, ATP11B, ABCB6, AKAP8L, PGGHG, ENG, MBD1, LGR5, TAGLN2, LAPTM4B, PLAGL1, SUPV3L1, MRPS12, PAWR, STAM, FARSA,
CERK, SFTPB, DVL1, PIEZO2, CLGN, PHACTR2, DSG1, ENPP2, H1-0, FCER2, EML3, OBSL1, COL5A1, ODC1, NTS, SHB, SIGLEC15, RAB32, IFNAR1, LSS, TIMM9, TFAP2A, LY6G6C, ARHGAP22, PRR16,
GPR88, TGFB1, BAD, NR2F1, PMF1, MICALL1, THAP12, CD52, UQCRFS1, CDSN, PPP6R2, CNN3, PPP5C, SUV39H1, SFTPA2, SPEN, PRSS21, SIX2, TNNT1, SH3BP4, HES1, HNMT, ATP7A, MEST, MAD1L1,
CENPM, KIF5B, TNC, GGA1, MLF2, PHLDA2, TRIB3, SHISAL1, ACTN4, GNA15, PDE4DIP, DDX11, RASIP1, DAB2, MRTO4, INPPL1, ME1, CSF1, FGFR3, PLEKHM2, SLC25A14, TRIP6, CDK5RAP3, SERPINH1, FOXA2,
RBM14, THY1, PFN2, COXFA4L2, SULF1, ACO2, AARS1, FOXM1, TNFRSF14, DENND4B, SLC3A2, KLHDC3, CD36, DLGAP4, PPP1R26, TOMM40, PLXNA2, MMP2, DACT1, PSD4, PHGDH, TLK2, SLC2A1, AMDHD2, TRIT1,
PLSCR3, CCNL2, EIF1AY, FTL, TRIM16, HMGCS2, RTL8C, IFT122, SLC34A2, HACD1, COL11A1, SPON1, ZBTB17, LYPD3, BCAS3, NEAT1, CCDC92, HPN, INTS3, NNMT, CUTA, AURKB, SRGN
